# RIPK2 knockdown 96h HT29

Organism: Homo sapiens
Source: Enrichr library L1000 Kinase and GPCR Perturbations
Set type: genes differentially expressed after knockdown, knockout, mutation or overexpression of the named gene
Resource: https://clue.io/

Up-regulated or higher (300):
ABL2, ABO, ACVR1B, ADAM7, ADGB, ADGRB2, ADRA1A, ADRA1B, ADRB1, AGAP2, ALKBH4, ARHGAP26, ASCL2, ASIC3, ATP2B3, AVPR1A, AVPR2, B3GNT4, BAZ1B, BICDL1, BTF3P11, CABP1, CACNG5, CAMK4, CAPN6,
CASR, CCAR2, CCDC33, CCDC82, CCDC92, CD101, CDK13, CDKL5, CDKN2D, CDY1, CEP97, CFAP46, CHRNA4, CHRNA6, CLDN14, CNKSR2, COL19A1, CORT, CPLANE2, CPN2, CPSF4, CRISP1, CRYGB, CSN2, CYP19A1,
DELEC1, DIAPH2-AS1, DLGAP1, DNAJC8, DNASE2B, DOC2A, DOCK5, DPYSL4, DRD3, DSTYK, DTX2P1-UPK3BP1-PMS2P11, DYRK1A, DYRK3, EDDM3A, EDDM3B, EDRF1, EMILIN2, FBXW10B, FER1L4, FGF22, FGF6, FLJ13224, FOXB1, FOXC2, FOXD3,
FSCN2, FSHR, FXYD7, GCM1, GIPR, GIT2, GLRA1, GNRH1, GPR68, GPR75, GRIA4, GRIN2D, GRM1, GTF3C5, H2BC14, H2BC15, H2BC3, H3-4, H4C6, H4C7, HAAO, HCRTR1, HECW1, HES2, HFE,
HNRNPA3P1, HOXB8, HOXD12, HOXD9, HPCAL4, IFNA1, IGHA1, IGLV6-57, IL12A, IL19, IL23A, IMPG2, INO80D, INPP1, INTS15, IRGC, KCNB2, KCNJ14, KCNJ4, KHDRBS1, KIAA1549L, KIF25-AS1, KLHL21, KLHL25, KNL1,
KRT3, KRT35, KRT36, KRTAP5-9, LALBA, LAMB4, LBX1, LFNG, LMO1, LMTK2, LOC100287483, LOC100287590, LOC257152, LOC57399, LY6G6E, MAFK, MAGEB3, MAGEB4, MAP1A, MAPK8IP1, MBL1P, MC3R, MCF2L-AS1, MCPH1, MDH2,
MED25, MED27, MGAT5, MON1B, MPIG6B, MRTFA, MTNR1B, MYH15, MYO7B, NCLN, NDUFAF5, NECTIN1, NEU2, NEUROG3, NFYC, NGDN, NKRF, NOTCH1, NOVA2, NOX3, NR5A1, NRDE2, NRF1, NUDC, NUP133,
OPN1SW, OR10H2, OR2F2, OR7A10, P2RX2, P2RX3, PAPOLB, PART1, PAX3, PCDHA2, PCDHB17P, PCDHGA11, PCDHGA9, PCDHGB6, PCYT1B, PDE1C, PDX1, PES1, PHF24, PHLDB1, PIN1P1, PKD2L2, PMFBP1, POU3F1, PPFIA4,
PPP2R5A, PPP4R4, PPP6R1, PRDM4, PRDM8, PRUNE1, PSPN, PTPRR, PTTG2, PURG, PVT1, RAB40A, RAB7A, RAPSN, RBP3, RELB, RHOG, RNF32, RPL21, RPL27, RPL41, RPL7, RPL7A, RPLP0, RPS10,
RPS19, RPS20, RPS23, RPS3A, RPS4X, RPS6, RS1, RUNX1, RXFP3, SARDH, SCN2B, SEC14L4, SENP5, SFRP5, SGCB, SGCD, SH2D3A, SHH, SIGLEC7, SLC19A4P, SLC25A14, SLC25A3, SLC25A42, SLC2A4, SLC35A1,
SLC49A3, SLC52A1, SLCO5A1, SMG7-AS1, SOX1, SPACA1, SRRT, STMN3, SUV39H1, SYT5, TACR1, TAF4B, TBC1D29P, TBX1, TECTA, TEF, TES, TLL2, TLX2, TMEM248, TNN, TOP3A, TP73, TPT1, TRAPPC9,
TRIM15, TRPC5, TRPV4, TSSK1B, TXNL4B, ULBP1, USP2, VCPIP1, VGLL4, VN1R1, WDTC1, WIPI2, ZMYM5, ZNF225, ZNF3, ZNF365, ZNF407, ZNF440, ZNF460, ZNF668, ZNF771, ZNF79, ZPR1P1, ZSCAN5A, ZXDB

Down-regulated or lower (299):
DPF3, ST7L, HTT, TLE6, LRRC37BP1, LOC647070, HAP1, ARHGEF17, IFNA2, IFNW1, KIF1A, STX2, LTK, PIK3C2A, FLT4, AURKA, MAP3K6, PYCR1, ADAM30, POM121L9P, DNM2, NBR1, PFKFB2, NRAS, GNL3LP1,
MYL10, ABCC6, GAN, SLC11A2, SZT2, PDE3A, STRN3, ALG12, TBCE, FAM66D, FABP2, CYLC2, HYDIN, ZNF343, ATF7IP, SIRPB1, RPL23A, SIRT3, L2HGDH, ECH1, NAP1L4, CEP104, TNKS, RALGAPB, ITGB1,
ATXN8OS, ITSN2, PFKFB1, UPK2, TRPM3, MYOG, LTBR, TBX6, ZHX3, TMC7, ADAM18, TEX11, CNTN5, TRADD, NT5M, CAT, IFNA6, TSBP1, KIAA1661, MYCNOS, FGF23, CTAGE1, RGSL1, ARHGAP28, LGALS13,
SH3BP2, TRPC1, DCAF1, HJURP, POLDIP2, ARAP2, VPS53, GSN-AS1, ADAM12, ZNF280D, NKX6-1, SDHB, AKAP4, DNAJA3, CRYGA, SLC25A21, PHF2, KLHL18, CYLC1, ALLC, EFCAB6, POFUT2, PTDSS2, KRT38, C5AR2,
HNF4G, PHC3, SQSTM1, CCDC7, FEV, RREB1, RXRA, CHRNE, NCOA3, STAT2, SLC6A5, TRAFD1, ZNF783, TAS2R16, OCLM, HHIPL2, RERE, TAS2R7, ACSM5, UBQLN3, ITSN1, TTLL3, LUZP4, BMP8B, CALD1,
ADAM5, GRN, CLCN1, OR52A1, MIA2, FAM114A2, NPY6RP, ANK1, LARP7, ZNF135, FSTL4, TTLL5, CCDC30, TPI1, SLC19A3, ROM1, OR7C2, PRPS1L1, HDAC6, SLC6A2, MYL7, EFR3B, MTOR, MS4A5, RRH,
ARHGEF11, NYX, GLP2R, GGTLC2, KRTAP1-3, ADAM2, TCL6, ARHGEF12, CROCCP3, EGFL7, ABCC9, TFDP3, TNIP1, AKAP5, TRIM14, STUB1, ACTR8, RUNX2, DND1, NCKAP1, FLII, MINDY2, IL21, LOC100131825, SEC23A,
SLC75A1, SPTLC3, NF1, GIPC2, DESI1, LOC145678, OPRM1, RHEB, PPP4R2, NMBR, CPVL, WASHC5, TRIM48, VPS37A, WSCD2, TENM4, GOLGA6A, CT62, P2RY6, LINC00474, CT55, RAB11FIP3, SLC14A2, CDC25B, STK38,
CCL16, BCL2L10, ZNF484, SYNGR4, GVINP1, BRD7P3, GPRIN2, SSX3, TUG1, GAS2L1, SLC1A4, CTNNA1, GRK4, TTPA, OSGIN2, PTPN9, RHO, CDC14A, GUCY2D, CMKLR1, RTL10, ZCCHC4, OR12D2, ERICH1, IARS2,
H2AC15, PANK3, ZNF221, TMEM80, ZFP2, CYB561, NEUROD2, SUCLG1, SLC25A16, FAH, CDC25A, UBR2, AMELY, CYP2C9, ROBO4, ACRV1, KCNA5, TIMELESS, SUGP2, HTR1F, PSG11, DKFZP434C153, STAU1, HCG26, MMP27,
GPATCH4, TRAV8-3, PAM16, C2CD5, ARHGAP33, SCNN1D, OR7E19P, CEMIP2, HYAL4, HERC3, OR1A1, SMAD6, SCRN3, SLC15A1, ZC3H14, SLC39A9, RGS11, ZBTB44, HIF3A, PLPPR2, RXRB, SLC6A4, ABCG4, ARFGEF2, SLC4A5,
SNX4, TAF6L, VPS4A, ADAM20, RIC8A, LZTR1, ACSBG2, NPR2, ARHGAP24, RND2, NOX5, SLC17A1, CDCA3, FSCN3, CDKL2, PCDHA5, DPH5, AGK, C22orf46P, OR1F1, TAS2R4, ZBTB22, PRKACG, TUB
